Gene list: BRD-A75817871_blebbistatin_CL34_6.0_h_40.0_um
Species: Homo sapiens
Database: Harmonizome dataset LINCS L1000 CMAP Signatures of Differentially Expressed Genes for Small Molecules
Set type: small molecule perturbation
Association: gene-small molecule associations by differential expression of gene following small molecule perturbation
Measurement: gene expression by L1000 assay

Increased expression (58):
1060P11.3 ADD3 BEX1 CALHM2 CCND2 CCR2 COL6A2 CPA3 DACH1 DHRS2 DIO1 FLI1 FLNC HCAR3 HEBP2 HLA-B HLA-C HMGB3 HOMER3 ID4 IGF1R KCNJ15 KRT18 KRT19 LOC100286895
MEIS2 MGP MMP12 MS4A3 NCAM1 NEBL NIBAN1 PAWR PBX1 PDE8B PLCB1 PLPP3 PRTN3 PTPRN2 RBP1 RCBTB2 RRBP1 S100A8 S100P SCD5 SFRP1 SLC24A3 SRGN SRSF5 STAR
TES TF TFPI TM6SF1 TMEM158 TNFSF10 TPK1 WASF3

Decreased expression (98):
ABCC3, ADGRE5, AMD1, ARMCX3, ARPP19, ATP6V0B, BST2, BTG3, C5orf15, CA12, CDK4, CDK6, CEACAM5, CHPT1, CNIH4, CXADR, CXCL14, CYFIP2, DDX42, DEGS1, DLD, DNAJA1, DNAJB1, DUSP2, EBNA1BP2,
EGR3, EIF5B, EPB41L2, ERBB2, ETNK1, FASTKD3, GPRC5A, HEBP1, HEXIM1, HIGD1A, HMGCS1, HOXB6, HOXD1, HPRT1, IFITM1, IFRD2, IL18, IMPDH2, INPP4B, IPO7, JAM3, JMJD6, JPT1, KIF2C, KLF10,
KRT14, KRT17, LAMB3, LGALS3BP, LSM6, LUC7L3, LYPLA1, MET, MGLL, MOAP1, MPZL1, MRPL19, MTHFD2, NR4A2, NVL, OSBPL10, OXA1L, PAICS, PALLD, PHLDA2, PLS1, PRPF4, PRPS2, PSMG1, RAB40B,
RABGGTB, RETREG1, RPA1, SEMA3B, SF1, SFN, SLC3A2, SMS, SNAP23, SPATA20, STK26, SYBU, TCIM, TERF2IP, TIMM9, TM2D3, TMEM165, TNFRSF10B, TOMM20, TOP2A, TSPAN3, XBP1, ZMYM2
